# JAZF1 (DataSet_03_396)

Organism: Homo sapiens
Source: KnockTF
Method: differential expression after knockdown or knockout of a transcription factor or cofactor; direction is not given

Most changed genes, in the source's order (500):
LTB, MIR155HG, IKZF1, CD53, CCR7, LTA, BCL11B, GBP5, H3C10, GBP4, CD247, IL10RA, PDGFC, IKZF3, RHOH, SCOC, C16orf54, LEF1, CYFIP2, CCND2, GIMAP1, TNF, CCDC69, RFLNB, ITGAL,
SPN, KCNA3, IRF4, ARHGEF6, NR1I3, PTPRC, UBE2L6, GABRQ, RAC2, GPR162, ZNF599, CD74, FYB1, SLC13A1, CATSPERE, ENDOU, FLJ36777, ZNF578, RASGEF1C, HMCN1, CYP4F12, SHD, TSPAN2, CD96, CDH18,
PRORSD1P, GNAT3, SORL1, PI15, PTK7, C6orf132, GPR75, CD28, CRYGN, SCN9A, SCARNA27, FOLR3, ANO5, ICA1, RRH, GMFG, TWIST1, HOXB2, RASSF2, NLRP14, LGALS4, AICDA, MIR3908, MIR424, RND2,
ACTC1, IL23R, FRAS1, FAM47E, ANK2, GPX7, LONRF2, HS3ST3B1, IDO1, IQUB, RNF32-DT, SYT11, DNAJA4, CABCOCO1, THSD7A, TAC3, TSNARE1, GPR65, ADAM19, PARP11, ABCB1, PRF1, HAPLN1, MIR3190, ZBED2,
TRIM22, THEMIS, SNORD93, LHX3, B4GALNT1, S1PR1, GPR173, CLDN1, PCDHA9, CYCSP52, SVOP, GBP1, BATF2, MIR1226, PCDHB13, CCL20, NTRK2, MSTN, SNORD58A, LOC91450, GPR146, TRIM58, NOVA1, CCDC30, IL31RA,
FREY1, MYBPC1, NTSR1, ASB16, SNORA2B, SNORD29, FBXL14, CYP19A1, B3GNT7, TSTD1, RTL9, GCM1, VENTXP7, FOLR2, LOC100131496, CRTAM, PLB1, RD3, GPR17, SLC13A4, NXNL2, UTY, DENND2C, CYP17A1, PARP14,
C2orf76, EBF1, SHF, MIR92A1, NCF1C, PLEKHB1, NCK2, HSD3BP4, MIR29A, AK7, CEP170P1, GPR82, CYTH4, GLIPR2, FXYD7, PTGIS, MIR3191, FOXN4, FGF1, MAGEB6, ARL4C, CLDN11, MYBPC3, PJA1, HNMT,
MIR1248, SNORA70F, ARHGAP30, ESRP1, SNORA55, VENTX, CXCL17, RTP4, GIMAP6, BANK1, YBX2, MACROD2, ZFAT-AS1, TNNT2, GLTPD2, LYPD4, CDC42BPG, PDE11A, GIPC2, NKAPL, PIK3IP1, CCDC136, TUBA4B, ZNF366, OPRM1,
SEC14L5, MIR614, NPAS3, SNORD83A, MRC1, CTSH, CRHR2, LOC1720, LAPTM5, EFCAB6, H3C13, PPFIA4, TRIM69, H2BC6, ACOXL, BLNK, SPDEF, SHBG, FRMD7, EOMES, HS3ST3A1, SNORA17A, FABP5, TRPM1, ELMO1,
SNORD50B, PARP8, GPRC5B, OR2A7, TFAMP1, RBM20, PRAM1, ZNF788P, RASSF6, CYSLTR1, TLL2, P2RX1, MIR3179-1, MIR3179-2, MIR3179-3, GUCY1B2, LINC02870, GALNT5, APOL5, FBXO47, RPA4, SCN2A, SST, SEZ6, TNFRSF9,
CLCNKA, PRSS33, MIR635, RGN, SMPX, ACRBP, ZNF813, ITIH2, OSCAR, SEMA3A, KPNA7, LHFPL5, SCARNA20, HCG27, OR9Q1, JAZF1, IL11, PAGE2, SNX32, AEBP1, ITM2A, NOTCH3, CALCB, FKBP1B, UGT1A1,
UGT1A10, UGT1A3, UGT1A4, UGT1A5, UGT1A7, UGT1A8, UGT1A9, TSSK2, ABHD12B, NBPF6, LMO2, RIPOR2, CACNA1C, NECAB1, SUSD5, SNORD49B, TSPAN5, SLC8A1, IL32, LOC202181, COX6B2, HYLS1, DTX3, TMPRSS4, TMPRSS11D,
CDH23, LOC645513, EPN3, FZD1, IL21R, KCNJ11, LOC441601, NTN3, PTPRQ, LRRIQ3, CYP26A1, KCNK4, SPDYE1, GARIN4, THPO, SPATA31G1, KRT14, TNIP3, TBC1D3P2, PART1, HIPK2, CAMK4, FXYD2, XCL1, MIR324,
BSN, BOLL, CES1P2, CA9, PGLYRP1, TMEM145, TAMALIN, FMR1-AS1, CRYBA1, DOK6, MEGF11, SNORD101, C1QTNF9, AMBP, SRRM3, BCAS1, TNFRSF10C, ZNF518B, KLHL6, KCNE4, POU5F2, GABBR2, ROBO2, KCNH4, SNORD48,
H2BC17, IZUMO1, DIP2C, SLC28A2, TRPC6, IL40, MMP12, GARIN2, RANBP3L, TMIGD1, ARHGEF33, IL34, EVI2B, NANOGNB, PAX1, CFAP206, ACMSD, HAP1, CARMIL3, TLR5, PSG2, MAGEB2, CHN2, SLED1, SNORD127,
GPR83, CCDC74B, ALOX12, ART5, IGFBP6, WEE2, MIXL1, LRRC17, SLC5A11, LOC440700, DCHS1, ATOH7, TM4SF20, SNORA38, NKPD1, RBP2, OLAH, NANOG, EPO, USP44, SNORD98, RNF144A, TMEM212, PTPRCAP, SLC4A9,
RPS6KA2, MIR3942, AQP2, NRSN2, CCDC102B, SNORA71A, NMB, VCAN, GAL3ST1, SNORD42A, C10orf67, SNORD97, RSPH10B, RSPH10B2, NID1, TRPM6, TSSK4, AKAP3, FLT1, BHMT2, LMO3, TNFRSF11B, PMFBP1, UGT1A6, PDGFRA,
CX3CR1, TAS1R3, DCDC1, APOC1P1, SLC6A13, MSMB, KCNQ2, WNT11, BCAM, STXBP5L, IGFN1, LRRC2, MIR675, PFKFB1, TTC9B, ZNF43, KHDRBS3, AADACL2, MIR27A, TULP2, ZNF763, PILRA, MUC12, DKKL1, N4BP2L1,
SLC9A2, MS4A7, MIR9-1HG, EFNB2, PSG11, BCAR4, SFRP4, MS4A10, ULBP2, NRADDP, CAPNS2, AP3B2, SNORD18A, LHB, LOC100129935, LOC643542, MIR3918, RPL21P44, ACSBG1, C5orf46, APBB1, PNCK, SRSF12, PRDM16, TRIB2,
LOC100130987, GSTP1, MT1E, H3C2, CCL21, PLIN1, EME2, ANGPTL1, OR11A1, TMEM204, ARHGAP8, PRR5-ARHGAP8, KCNA7, TCEAL3, AMY2A, BIN2, LOC646903, CCR6, PFN4, VEGFD, LBH, KALRN, SLC24A2, DEF6, SNORA2A
